# CRCGN008_HEPG2_24H:B21

Organism: Homo sapiens
Source: Harmonizome dataset Carcinogenome Chemical Perturbation Carcinogenicity Signatures
Set type: small molecule perturbation
Association: gene-small molecule perturbation associations by differential expression of gene following small molecule perturbation
Measurement: gene expression by L1000 assay

2,4-dimethoxyaniline.hcl 10.1 um perturbation at 24 h in HEPG2 (Carcinogenome)

Increased expression (29):
- CHMP6 (charged multivesicular body protein 6)
- CBR3 (carbonyl reductase 3)
- ADRB2 (adrenoceptor beta 2)
- MYLK (myosin light chain kinase)
- P4HTM (prolyl 4-hydroxylase, transmembrane)
- ABHD6 (abhydrolase domain containing 6, acylglycerol lipase)
- NUDT9 (nudix hydrolase 9)
- PPARG (peroxisome proliferator activated receptor gamma)
- EGF (epidermal growth factor)
- SSBP2 (single stranded DNA binding protein 2)
- PTK2 (protein tyrosine kinase 2)
- EZH2 (enhancer of zeste 2 polycomb repressive complex 2 subunit)
- NMU (neuromedin U)
- ZNF318 (zinc finger protein 318)
- PAF1 (PAF1 component of Paf1/RNA polymerase II complex)
- CCNF (cyclin F)
- CHN1 (chimerin 1)
- LPAR2 (lysophosphatidic acid receptor 2)
- ZNF589 (zinc finger protein 589)
- DCUN1D4 (defective in cullin neddylation 1 domain containing 4)
- TBP (TATA-box binding protein)
- IKBKE (inhibitor of nuclear factor kappa B kinase subunit epsilon)
- EPHA3 (EPH receptor A3)
- JADE2 (jade family PHD finger 2)
- CREG1 (cellular repressor of E1A stimulated genes 1)
- METRN (meteorin, glial cell differentiation regulator)
- CEMIP2 (cell migration inducing hyaluronidase 2)
- WDTC1 (WD and tetratricopeptide repeats 1)
- MUL1 (mitochondrial E3 ubiquitin protein ligase 1)

Decreased expression (21):
- MAPK13 (mitogen-activated protein kinase 13)
- PCNA (proliferating cell nuclear antigen)
- KDM3A (lysine demethylase 3A)
- DHRS7 (dehydrogenase/reductase 7)
- UGDH (UDP-glucose 6-dehydrogenase)
- HERPUD1 (homocysteine inducible ER protein with ubiquitin like domain 1)
- TARBP1 (tRNA guanosine 2 -O-methyltransferase TARBP1)
- CD58 (CD58 molecule)
- CCNB2 (cyclin B2)
- PRPF4 (pre-mRNA splicing tri-snRNP complex factor PRPF4)
- GLOD4 (glyoxalase domain containing 4)
- CCNB1 (cyclin B1)
- SOAT2 (sterol O-acyltransferase 2)
- DCK (deoxycytidine kinase)
- KHDC4 (KH domain containing 4, pre-mRNA splicing factor)
- WASHC4 (WASH complex subunit 4)
- ST6GALNAC2 (ST6 N-acetylgalactosaminide alpha-2,6-sialyltransferase 2)
- MRFAP1L1 (Morf4 family associated protein 1 like 1)
- MAGED2 (MAGE family member D2)
- FOS (Fos proto-oncogene, AP-1 transcription factor subunit)
- ACOT9 (acyl-CoA thioesterase 9)
